Organism: Homo sapiens
Source: Enrichr library L1000 Kinase and GPCR Perturbations
Set type: genes differentially expressed after knockdown, knockout, mutation or overexpression of the named gene
Resource: https://clue.io/

Up-regulated or higher (300):
TBX6 DDO SLIT1 C5AR2 PDIA2 GRM5 NENF GCM1 PAX8 FCN2 KDM8 RIF1 KCNV1 PDZD7 AAK1 RPS2P45 FASTKD2 GIGYF2 ZNF224 GPR39 NT5M RPS24 RPL7 DGKG MC1R
YIPF4 MAPK8IP3 DNAH7 NOS2 FAABTP CDY1 VAX2 SLC2A9 MROH9 PIGQ SLC67A2 MAGEB3 RPL37 CLCN7 ERG RPS20 ACKR5 RANBP3 GCC2 TMEM43 TEX261 PIK3C3 RPL23A SYN2 ZNF696
IGF1R NHERF4 SIGLEC8 KCNA4 PLA2G15 AMOT BAZ1B ANKRD26 IGFBP3 NDST2 SPACA1 CYP1A2 RGS11 RPS13 ACTR1B ALAS1 EHHADH RARB ANKRD36BP2 ALDH5A1 SLC9A5 EMC1 MAP1LC3C KIAA0319 CDK2
MTMR9 STX1A RAP1GAP STK38 FER1L4 RPL7A AKIRIN2-AS1 ZBTB33 RAD21L1 SGPL1 PROZ NDUFB11 NDST3 DHODH FHIP2B C3orf36 BRINP2 SARDH HRH4 KIR3DL3 NCLN FCGR1A GLP1R LMAN1L NPAS2
RPLP1 ELAC1 CNPY2 GPATCH4 MSRB1 DNAJC16 BEAN1 MRPS12 OR12D2 SMG5 ENTREP2 ENGASE RNASE6 KNL1 ADAMTSL2 FLJ20712 ATF7IP2 PPP2R5B KCNC2 TIMM50 CHRNA10 COX4I1 CCR8 RMI1 NACA
RBBP9 LGALS13 APOL1 RNF216 HHAT DLGAP2 ENTPD4 ACOX3 PRSS53 PREX2 SYT12 EMC3 SLIT3 DEDD UNC5B RPL15 EEF1G TPT1 NUDT7 OR3A3 MTOR AP4E1 ORMDL2 TM9SF2 MGAT4C
KALRN PPIA XYLB EEF1A1 TRMT44 SGCD ERC1 ADRA1A ANKS1B IL36R TNFSF18 F2RL3 KIR2DS2 ARSD NPHP4 DNAAF11 ATP4B TRIM48 LIM2 FGF3 SLC25A38 CNTNAP3B FGF17 ZC4H2 RPN1
INPP1 SMIM2 RPS4X MRPL19 KIR2DL2 ARL4D GABRG3 OR7E24 VHL CNTN6 SLC22A14 YIPF6 KRT19P2 OTUD4 MYCNOS RPS14 ADCY1 LARGE1 TOR1B TNPO2 PAPPA2 RPS27A TAL1 TMEM50A CAMK2B
TSEN2 PTPN18 ATG4B PCDHGA11 MPHOSPH8 ULK2 RPL32 CCPG1 TRBC2 FMO6P CTSL MASP2 S100A5 ZSCAN32 RREB1 RRAGB CES1P1 ZNF500 CLASP1 RBKS HGC6.3 TCL6 CACFD1 CBLB SLC35A2
CACNA1C ATXN2L NPY6RP CYP2U1 FASTKD4 THPO MCF2 STARD3 ASB6 ALG3 EXD2 HUS1 FOXE1 THAP9 LMAN2L TSGA10 GTF3C1 ABCC5 CEP295 HAGH GPR50 SSH3 CACNA1H GUCY1A2 PRY
FAM186A GATA2 B2M FLJ11292 PAK4 CA5A ZNF76 TAOK2 RRH NPAS3 AVPR1A SIRT2 CNKSR2 DMPK LOC100130331 SLC9A1 MEAK7 SPIN2A KCND3 CELSR3 IL22 ARSB ANKMY1 PAFAH2 ITPR2
RPS10 TBX1 LOC57399 NOS1 SCAP MLL4 ZNF484 SLITRK2 NEIL1 BTN2A3P LAPTM4A KANK1 KCNK10 RPL9 DNAJB12 B3GNT4 WNT8B MAGIX GFOD3P DDX43 ZNF157 SLC19A4P APOL2 AMELX SLC24A1

Down-regulated or lower (300):
ABCC8 ACAP2 ACTL7A ACTL7B ADAM18 ADAM5 ADAMTS7 ADGB ADM2 ADRA1D AIRE ALOXE3 ANP32CP APAF1 ARHGAP17 ARR3 ASPHD1 ATF1 ATP8B3 ATXN7L1 AURKA AURKB BEST2 BFSP2 BIRC5
BMP10 BMP3 BMP8A BNIP3L BPY2 BUB1 C19orf73 CAMK1G CAPN10 CATSPERG CBL CCDC177 CCDC70 CCDC9 CCHCR1 CCNA2 CCT8L2 CDC14A CDC20 CDK1 CDKL5 CEP250 CEP97 CERNA1 CFAP46
CHTOP CNOT3 COL19A1 COLQ CPSF6 CRHR2 CTAGE11P CTDNEP1 CYLC2 CYTH3 DAB1 DCAF15 DCC DEPDC1 DGCR11 DHX34 DISC1 DKFZP434A062 DLEC1 DNAH17 DNAI2 DOCK5 DR1 DRD3 DTX3
DYRK1A EDC3 EFNA2 EIF2B3 ELOA2 EML2 EPS15 ETV3 FAF1 FAM153A FAM182B FAM204A FANCA FBXO24 FDFT1 FGF23 FRMD4B FSCN3 GABRA3 GABRQ GEMIN2 GK2 GLI2 GLRA1 GLRA2
GP6 GPR173 GPR176 GRID2 GRIP1 GRK1 GSG1 GUCA1B H2AP HFE HIC1 HIF1A HLA-DOA HLA-DRB6 HNRNPH1 HNRNPUL2 HOXB8 HS3ST3B1 HS6ST1 HTR1D IGHG1 INCENP INSL6 JAK3 KCNH6
KDM4A KIF4A KIFC1 KIR2DS3 KISS1 KLF15 KLHL22 KLHL35 KRT3 KRT35 KRTAP2-4 LDHAL6B LIPE LLPH LOC729164 LOC81691 LOXL3 LSS MAG MAGEC1 MAGEC2 MAP4K2 MC3R MC5R MCC
MED25 MGAT5 MKRN3 MKRN7P MLN MRPL41 MTNR1A MTNR1B MYCBP MYH13 NCAPD2 NCAPH2 NCKIPSD NECTIN1 NEK2 NEU3 NEUROG1 NFKBIB NFYC NHLH2 NMUR1 NPPC NRG2 NUDT21 NUP54
ODF1 OPN1SW OPRL1 OPRM1 OR10J1 OR1F2P OR2J3 P2RY4 PACC1 PARP1 PARP11 PCDHA5 PCDHGA1 PCDHGA3 PCYT1B PDE11A PDE12 PDX1 PEX16 PGRMC1 PIK3R4 PKD2L2 PLA2G2E PLA2G3 PMFBP1
PMS2P4 POLR2A POU3F3 POU3F4 POU6F2 PPP1R2C PPP5C PRDM14 PRKCE PRO2964 PRPF31 PRPS1L1 PSG11 PSMD4 PSMD5 PTCH2 PTPN1 PTPN21 RAB40AL RASSF8 RBM12B-AS1 RBMXL2 RBMY2FP RCVRN RGR
RPGRIP1 RPLP0 SAG SAP30 SBF1 SBNO1 SCN10A SEC14L3 SEM1 SETDB1 SF3A1 SFPQ SFRP5 SIGLEC1 SLC24A2 SLC25A46 SLC39A2 SLC5A7 SLC9A3 SLCO5A1 SMC4 SNIP1 SNX29P2 SNX6 SOCS3
SOX14 SOX2 SPANXC SPINT3 SREBF2 SRF SSTR1 ST8SIA2 SYMPK TACR1 TAPT1 TAS2R4 TBC1D22A TBX5 TCEA2 TEDAR TEF TEX28 TIMELESS TNP2 TOP2A TOP3A TPGS2 TPSD1 TRAIP
TRIM3 TSNAXIP1 TSPAN4 TSPY1 TSSK2 TTLL5 TULP2 TYMS UBE2C ULK4 USP2 USP27X WNT3 WNT6 XRCC6 YY2 ZC3H7B ZNF324B ZNF407 ZNF440 ZNF460 ZNF493 ZNF669 ZNF79 ZXDC

Set: PKN2 knockdown 96h A375
